Entecavir (monohydrate)_NCI-H2347
Homo sapiens, Harmonizome dataset Tahoe Therapeutics Tahoe 100M Perturbation Atlas

Entecavir (monohydrate) perturbation in NCI-H2347 cell line (Tahoe Therapeutics)

Set type: drug perturbation
Association: gene-drug perturbation associations by differential expression of gene following drug perturbation
Measurement: gene expression by RNA-seq

Increased expression (100):
ERO1A, FNDC3B, HSP90B1, LPP, NAMPT, PARP14, HSP90AB1, TSC22D2, ITGA2, HSP90AA1, NDRG1, GRB10, HNRNPU, TRIO, MYO6, FAM13A, LIMCH1, GPRC5A, AHNAK, CANX, YWHAZ, ASPH, CTNNB1, CTNNA1, WSB1,
SQSTM1, PLOD2, STAT1, TOP1, NPEPPS, P4HA1, PTMA, NPM1, DSPP, FBXO32, LDHA, ZFP36L1, PTK2, HIF1A, PGK1, ENO1, EIF2AK2, SAMD4A, FHIT, IQGAP1, MBOAT2, APLP2, EZR, TMSB4X, RNF213,
DDX60, BZW1, RBPJ, TXNRD1, NAV2, PARD3, HSPA5, RAI14, ERRFI1, EEF1A1, FN1, ATP1B1, ELL2, GFPT1, IFI16, LRBA, EFNA5, SLC2A3, MYH9, RAB1A, SLC5A3, PUM1, RAB11FIP1, TOP2A, MACF1,
AKAP13, ITCH, SPTBN1, KMT2C, TMEM123, MKLN1, RCOR1, MAP4K4, ELF3, UBE2D3, CALR, LYN, CD46, FXR1, CCND1, MX1, FUT8, RBM39, ABCA1, PJA2, MYOF, SSBP2, RAD21, RHOA, B4GALT5

Decreased expression (100):
FTL, TMSB10, MT2A, GAPDH, POTEF, HMGA1, DCBLD2, RPS19, EGR1, IFITM3, RPL35A, RNF19A, EIF1, CLDN4, SEMA3A, RPL32, G0S2, LOC112694756, ACTG1, RPLP1, RPL11, TAF1D, RPS29, TUBB4B, RPL36,
RPS23, UQCRB, MYL12B, RPS13, RPL31, LAMB3, CSTB, ALCAM, RPS10, IFITM1, USP15, RPL5, GPX4, ABL2, HLA-B, OXSR1, HDAC9, RPS8, RPS3, EPS8, ISG15, PFN1, NIPBL, COX7A2, RPS27,
OAZ1, VGLL3, PTTG1, WWC1, ATP5F1E, RPL13A, SH3RF2, RPL27, S100A11, FOXO3, LAMTOR5, MT1X, RPL35, LGALS1, RPL36AL, COX17, RNF145, RPL19, COX7C, RACK1, SLC38A1, GUK1, RPL10A, GSTP1, BCAR3,
ESF1, RPS5, RPL34, MAST4, S100A9, UBL5, FAM135A, RPS14, KAT6A, SEM1, SLC25A5, NFAT5, PKIB, UBE2E3, TOMM7, RPL37, ANKRD10, ZFC3H1, RPLP2, RPL38, UBE2C, FLNA, UBA52, EIF2S2, ANKRD37
